Organism: Homo sapiens
Source: PTMsigDB
Category: sites that change under a treatment, curated by PhosphoSitePlus

Proteins with sites that go up (6):
- H2AX (H2A.X variant histone): S139 up
- CHEK1 (checkpoint kinase 1): S317 up; S345 up; PMID 16137618, 22863316, 20639859, 18339864, 14681223, 20064462 and 3 more
- CHEK2 (checkpoint kinase 2): T68 up; PMID 11668173, 16150728, 15668230, 21423215, 20064462
- RPA2 (replication protein A2): S33 up; T21 up; S4 up; S8 up; PMID 20154705, 23684611, 24332808, 14872059, 15060176, 20016603 and 2 more
- TP53 (tumor protein p53): S15 up; S378 up; S366 up; T387 up; PMID 9363941, 12902982, 17535811, 21423215, 20661218, 22797063 and 3 more
- ATM (ATM serine/threonine kinase): S1981 up; PMID 19151707, 25535335

Signature: CAMPTOTHECIN
